Gene list: MIX23
Species: Homo sapiens
Database: Harmonizome dataset CM4AI KOLF21J CRISPRi Gene Perturbation Atlas
Description: mitochondrial matrix import factor 23 (NCBI Entrez Gene Database, 131076)
Set type: gene perturbation
Association: gene-gene perturbation associations by differential expression of gene A following perturbation of gene B
Measurement: gene expression by RNA-seq

Increased expression (224):
GOLGA6B, LDB3, ARSI, NTN5, CLEC4G, CFAP61, C20orf144, PPP1R3G, ACSM1, BTN1A1, WFDC10A, GALR3, DGAT2L6, SPINK6, PSG8, EPHB3, THPO, ARHGAP40, SLC22A10, NES, OVCH1, RSPH1, TTLL13, ASGR2, HAS1,
NTRK2, CRB1, SCN2B, DUXA, FGF23, CEMP1, GNG13, LRRD1, CDH5, AP5S1, SCG2, MYO7B, SLC26A9, SERPINA10, MILR1, CAPS, ACOT12, DPPA3, MEIKIN, CPB2, MS4A18, SULT1B1, ALPK2, ASPA, RSPO3,
MSC, SIGLEC6, LILRB4, GJB4, GSTM5, KCNB1, PLXNB3, SERPINE1, HNF4A, SPMIP1, ST6GALNAC1, ELOVL3, OR2T8, FOXN4, PDF, GIPR, ABCC11, ABCC12, TFF1, PTH1R, DEPP1, SPMIP9, SPATA31H1, H4C14, ARMH2,
CFAP299, CATSPERZ, GARIN1A, CCN5, VEGFD, IFIT1B, DOK2, OR52E5, PRR18, C1QL2, SIM2, TMEM235, LOC124900192, KLHL33, ATP13A5, COL10A1, TBX22, CDK5R2, CCR7, C15orf62, SYT15, ROPN1, GDF6, NCLN, FMR1NB,
C7orf57, TACR2, CCR8, USH1G, BMP5, CARNS1, GAL3ST2, EDN3, GLOD5, SIT1, EFCAB9, SYNE3, BTNL2, S100Z, A3GALT2, ZNF471, SLC7A4, ERP27, C9orf50, ALOX15B, PRR15L, TMIGD3, NTSR2, HSPB9, KLF1,
TAF7L, EVPLL, QRFP, CCNI2, ORM2, LY6G6D, DRC1, SLC36A2, GOLGA8R, PDK1, TMPPE, BCL2L15, ISLR, KISS1, ANKS4B, ZCCHC12, SIAH3, KLK6, SLC4A1, LYZ, LPCAT2, PPEF2, BOLA2, DNAH2, KRTAP12-2,
PITX2, TMPRSS12, AREG, SLCO1C1, ADAM29, NLRP9, MMP13, NLRP3, ZNF396, AKR1C2, CIB4, SGMS2, OR56B4, PATE2, CSNK2A2, C4BPA, SPACA5, KCNH1, PATE1, DMRTC1, TUBAL3, TOR1AIP1, WDR31, SHE, CCDC159,
EARS2, MYCN, PIP5K1B, TBCD, SLC33A2, PCDHB2, BKGD, ZCCHC24, REN, SLC25A38, RARA, CDKL3, POP1, MLXIPL, LDB2, RPS12, SRPK1, NLGN1, ARHGAP6, CRB3, DNAH14, BTN3A2, SCFD1, BORA, ZNG1E,
GFPT2, TCN2, GPHRB, ALKBH3, TMEM143, MAN1A2, CTH, OPRD1, FANCD2, EXD3, CYB5R4, MTMR2, GPBP1, METTL1, ERVK3-1, KCTD14, MADCAM1, NR6A1, ROBO2, PPCS, SRSF12, ZNF395, COL8A2, ERCC1

Decreased expression (107):
SLC14A2 KLHL17 IQCN TMC3 CHRNB2 MTERF4 TIE1 RAMP3 DGKI FGF8 TGM2 RGPD5 ACAN C10orf90 USP32 TMEM79 NLRP10 NAXE MIX23 ELFN2 PCDHGA9 BNC1 MFSD1 SLC22A8 ADGRG1
ZNF431 MICALL2 ARHGAP30 TNFSF13 CXCL2 NGFR EBF3 PRKACB F2RL2 SLC17A6 KLF4 EPHA5 PCDHAC1 IGSF6 RBM24 EXD1 CYP2C18 BTNL8 AMH ZNF837 CNTF SIPA1L2 NGRN TUBGCP4 CLK2
TENT5C CORT GRM7 TBC1D12 PNN CLMN WDR70 FZD7 BCAP29 TFR2 C12orf42 FIG4 TOMM22 ZNF723 UPRT SLC35H1 SMG7 DIP2C MFHAS1 PCDH17 NEURL1 SPICP3 DPF2 LGR6 FERMT1
LRP10 DENND2D SARAF B4GAT1-DT LOXL2 ZNF526 FAM174A SEC23B DUSP1 PKN1 CHERP SRRD STK35 SH3GLB1 ANKRD13B CHMP4B SLC24A1 NMT2 GINS2 C3orf38 SLC7A5 RCOR2 RMI1 ACOT13 POR
RNF114 CR2 ZDHHC8 ZNF846 RXYLT1 GABRA5 STX19
